EXD1
Homo sapiens, Harmonizome dataset LINCS L1000 CMAP CRISPR Knockout Consensus Signatures

exonuclease 3'-5' domain containing 1.  (NCBI Entrez Gene Database, 161829)

Link: https://ncbi.nlm.nih.gov/gene/161829
Set type: gene perturbation
Association: gene-gene associations by differential expression of gene A following perturbation of gene B
Measurement: gene expression by L1000 assay

Increased expression (249):
LTF, DNAJA3, MYBPC1, GABRP, KRT17, KRT14, KRT15, KRT5, SSBP2, CHI3L1, FABP7, SOX9, CYP1B1, ZNF395, AQP3, PPP1R3C, S100A7, SIRT3, OXTR, SLC5A6, PACSIN2, IGSF3, KRT7, KRT16, XIC,
SEC14L1, CHI3L2, POSTN, TNIP1, SCGB2A2, MYL2, RFTN1, SLC2A1, MMP7, COQ8A, DEPP1, COMT, IL32, TTN, ACTA1, KRT6A, MXI1, STC2, DSP, SMC1A, PADI2, NIBAN1, NT5DC2, KRT6B, SLC7A5,
FOXG1, ECM1, YTHDF1, LOXL1, MT1G, CKM, PRODH, SRD5A1, PDE4DIP, ADM, PKP1, ELF5, FGG, UBA1, OBSL1, DIPK1A, WBP2, PLCB1, PDE4A, SLC39A14, MYL1, IKBKE, CDK14, WDTC1, WEE1,
SORBS2, KLHL41, EHHADH, YBX3, CX3CL1, CLCA2, PLXNB2, HLA-B, TNIP2, HMGCS2, ACADVL, ATP1A1, PBX3, G0S2, LCP1, POLRMT, CBS, PDE8B, GPI, ENO3, PPL, FOLR1, TUBA4A, CHAC1, KCNJ16,
MT1X, AK4, LAMB3, NTRK2, MBOAT7, WNT5A, TNIK, BBOX1, F12, PGAP3, LYPD3, MAP3K7CL, HS2ST1, SLC7A1, CALML5, PDE4B, MGRN1, MYH2, SCGB1D2, CLTB, GTPBP1, PER1, AMDHD2, JMJD6, CSRP3,
BIN1, PAX5, TCAP, NFE2L1, TRIM29, ZBTB18, FOXD1, ALB, AKAP8, GSDME, TNNC1, ITGB4, TNNI2, SYNM, HK2, KRT23, IRS2, DMD, ATP2A1, ORM1, STEAP3, WDR13, FGFR3, SERPINB2, BTF3P11,
TGFA, DDX41, SLN, COG4, CHST2, PLXND1, TNNC2, MT1E, ADIPOR2, NUCB1, ENO1, IER3, BGN, PSG5, HOXC10, MYBL1, CYP27B1, SDC4, PTN, SARS1, HSPB7, MFAP3L, POU2AF1, AKAP1, MAGEA3,
CLIC3, PFKM, YARS1, ACTN4, HGS, UAP1, POLR2E, DENND2B, C1R, ACO2, DGKD, TOM1, TMEM45A, TMEM132A, RALBP1, HSPA1A, HACL2, ROPN1B, CALR, MB, MACF1, CHST7, CLDN10, DLX2, ABAT,
IL17RB, BRD4, HOOK2, PKM, NPIPA1, TCF20, CKMT2, EFEMP1, B4GALT5, GRAMD2B, PKD1P1, GYS1, TNC, CXCL12, CRYAB, TRAF3IP2, CDC37, WNT5B, ABCC1, NES, RBM38, MYH9, HILPDA, PES1, MIA,
FBXO46, SERHL2, FXYD3, MYOT, EHD2, ATN1, SDHA, MT1HL1, MYH7, USP11, ITIH3, GALNT7, CLIP3, TCL1A, UBE4B, SF3A2, LAD1, PYGM, MFGE8, IDH2, HSPB3, OS9, CD151, PENK

Decreased expression (250):
LSM5, MAP7, IFI27, LXN, ESR1, RGS5, MS4A6A, PLA2G2A, F2RL1, RARRES1, FGL2, ADIRF, LCN2, GPX2, EIF5, GNAI1, GUSBP3, TMEM14B, CPVL, TYROBP, BMP4, REG1B, PLN, PTGER4, IL18,
CXCL11, CLCA1, ATP8B1, SPON1, KCTD12, MUC2, AHR, PFDN4, REG1A, IFI6, CD93, REG3A, BPHL, PSMA3, CLEC2B, GATA6, PNMA1, MS4A4A, FCGBP, ARHGAP29, RPS4Y1, SKIC8, TFF1, CFD, HBB,
FOXF1, GTF2H5, RNASE6, CXCL10, IFI44L, DACH1, ENPP2, NPIPB3, SERINC5, TPRKB, ALDH1A1, CTSS, RNASE1, CTSC, TRAM1, MRS2, CALD1, MATN2, FYB1, MRPL48, DMAC2L, ASRGL1, RRAGA, NELL1, HEBP2,
SNRPG, LYZ, CKS2, OLFM4, FRMD4B, TMEM230, SLC39A8, LRRC37A3, COMMD10, LPAR1, CLGN, C7, SKAP2, LACTB2, CCR2, ZNF721, TOX3, ATP6V1D, MNDA, GULP1, MIR22HG, ZNF652, EVI2A, ABCG2, SNRPD1,
SHTN1, COMMD8, CEP15, SAMHD1, SPINK4, TBL1XR1, MGP, NDUFB1, IFIT1, PPA2, ADAMDEC1, NPTX2, WFDC2, TMEM126B, PPP3CA, SPARCL1, KRT10, P2RY14, MYRF, TBC1D9, CASP1, FCER1G, RAB32, PLAT, CDKN3,
OAS3, ELOC, NDUFAB1, SLC39A6, ACKR3, CDC42, ESRP1, SLIRP, RDH11, CCNB1, RNF144A, AGTR1, RFK, CHGB, METTL5, ZNHIT3, THAP12, LPAR6, IFT57, AGR2, MUC4, CCNG1, DHRS9, MAF, THBS1,
ZNF160, RNASET2, TADA2A, SCNN1A, TPGS2, NID2, MAP2K6, CCL11, HCK, ABCA8, RBBP4, RNF125, KIF1A, CPE, TENT5C, PRKACB, PTGIS, TCEAL1, PEG3, NUP43, MDFIC, PLSCR1, LITAF, ADGRF5, NAIP,
TCF21, RAP1GDS1, MX1, C1QB, RSAD2, UCHL1, FA2H, LEFTY1, SELENOP, ZSCAN31, RHOBTB1, MRPL42, RWDD1, CST3, COX7B, WFDC1, SST, MOCOS, GCNT3, MYO1D, KRT20, ANKS1B, DENND4C, GALC, RIGI,
UGT2B17, CHN2, SYT1, ARL4A, GJA1, TSPAN6, PRKCB, PIR, RAI2, FILIP1L, F2R, AMIGO2, SELENOT, POLE2, PSMA2, CYBB, SEMA6A, TENT5A, KDM5D, RSL24D1, GNG10, CD200, TXN, TCIM, SEC23A,
CST1, PTP4A1, SRP72, SLC35A3, HOXB6, DEGS1, CFH, FIS1, CNIH4, NOVA1, ANXA3, LAMP5, TACC1, CD36, PHC3, AIF1, LSM2, UBE2W, TBCA, SSR1, IVNS1ABP, AP5M1, IGF1, SERPINB6, EPB41L3
